Organism: Homo sapiens
Source: Enrichr library LINCS L1000 Chem Pert
Set type: genes differentially expressed after treatment with a drug or compound
Resource: https://clue.io/

Up-regulated or higher (167):
MAGOHB, BICRAL, ELAVL1, GAR1, CAP1, MVB12B, RALBP1, THAP11, ADCY2, FHIP2B, TKFC, ELAC2, GOLGB1, MPIG6B, TATDN2, BTF3P11, DTX3, DCAF11, CAV2, GSTT1, GNA15, NPPB, ZWINT, GNAS, EDEM3,
DENND2D, DCAF10, IGHM, CAT, ALG8, HOMER2, POLE2, GNL3L, GABRA3, HIVEP1, SPATA6, NPM1, CHMP4A, UNC93B1, ADARB2, CACNG4, GRSF1, CFLAR, NR0B1, BIRC2, NPM3, TRAPPC3, HDAC1, CBFA2T3, ATOSB,
COX16, CFP, BAP1, DNMT3L, FBXL12, ETV2, CPD, TBC1D1, DSG1, PLS1, CCDC51, HLF, VWA7, C5, RPS5, PNKP, GDI2, ARHGEF3, APEH, BRAP, SDHAF3, CREB1, ITGA7, HCRTR2, GTF2H3,
CLPP, FAAP100, TEFM, FSCN1, RRAGA, TIGAR, TMEM39B, GTF2H2B, PTK2B, COQ8B, APOE, DGLUCY, CDH3, STIMATE, EPN2, CELSR3, KIF18B, DIO3, NABP1, CBLL1, C2CD5, ASRGL1, GRN, CDKN3, RASGRP2,
HAUS5, PYY, ANP32A, HSD17B11, CCPG1, CCDC86, H4C1, EPOR, CYP2W1, CEP76, ALDH7A1, PKP3, FOXRED2, RPS6, ABR, ERLIN1, VAV3, FUS, CYP2E1, GTSE1, STAT3, PRKAG2, HBB, CACNG5, BCL2L14,
TRMO, CPED1, DAG1, PPARG, CHRNA9, GCFC2, ZXDB, CRTAC1, BUB1, HNF4G, AKR1C2, ESR2, COLGALT2, DAPK1, PRCP, CORO1A, CDHR1, SPEN, RPA2, CTBP2, TRIM13, CDH17, OAT, MNAT1, WASHC3,
CCDC144A, CCDC59, ABRAXAS2, FBXO9, CCND1, CA5BP1, EZH1, DCTN5, PPP6R1, NR0B2, CCL25, MPC2, AGPAT1, DSE, C11orf71, GLUL, EIF5

Down-regulated or lower (362):
ACAD8 ACOT13 ACSBG1 ACTA1 ACTB ACTR5 ADAM5 ADAMTS2 ADCK2 ADCY1 ADGRB3 ADGRE3 ADRB3 AGGF1 AHCYL2 AICDA AJAP1 ALAD ALOX12 ALOX12B ALOX5 ALOX5AP ALPL AMACR AMD1
AMDHD2 AMH ANGPT2 ANK1 ANKHD1 ANKLE2 ANKRD12 ANKRD13C-DT ANKRD2 ANKRD27 ANKRD36BP2 ANKRD55 ANO1 ANO2 ANXA3 ANXA5 AP1M2 AP1S1 AP1S2 AP4S1 APAF1 APP APPBP2 AQP7 ARF6
ARHGAP25 ARHGAP26 ARHGAP33 ARHGDIB ARHGEF10 ARHGEF40 ARID1A ARL1 ARMC8 ARMC9 ARSB ASAP3 ASB1 ASB8 ASIC2 ASMTL ASNS ASTN1 ATM ATP2B1 ATP2C1 ATP5F1C ATP5MJ ATP5PB ATP6AP2
ATP6V0A1 ATP6V1D ATP8B4 ATRX B4GALT2 BABAM2 BACH1 BCAR3 BCAT1 BCL6 BCLAF1 BHLHE40 BLCAP BNC1 BOP1 BRCA2 BTN3A1 C2CD2 C7 CABP1 CACNA1G CACNA2D1 CACNG1 CADM4 CALML3
CALR CAPN1 CAPNS1 CAPRIN1 CAPRIN2 CASP10 CASP7 CCHCR1 CCL5 CCNC CCNK CD47 CD6 CD69 CD84 CD86 CDC123 CDC14A CDC14B CDC16 CDC25A CDC42EP3 CDC42EP4 CDH18 CDK2
CDKL5 CEBPB CENPA CEP57 CES3 CETP CHD9 CHIC2 CHKA CHRNA4 CIC CLDN9 CLEC7A CLIC3 CLIC4 CLN3 CLTC CNIH1 CNOT4 CNTLN COA1 COL10A1 COL11A1 COL11A2 COL16A1
COL4A6 COL5A1 COMMD8 COMT COPE COPZ1 COX5B COX6A1 CPNE6 CR2 CRISP3 CRK CRYAB CRYBB1 CSGALNACT2 CTNS CTRL CTSE CYP1A1 CYP2C9 CYP2D6 DAG1 DAXX DBI DBN1
DCAKD DDX27 DEGS1 DLD DLX4 DNAAF1 DNAJC1 DNAJC22 DNAJC6 DNAJC9 DNPH1 DOT1L DPF2 DPY19L2P2 DUSP3 DYNC1H1 ECEL1 EED EEF1D EGFR EHMT1 EIF2B3 EIF4G1 EIF5A ELMO1
EML3 ENOPH1 EPHA4 ESRRA ETF1 EXOSC2 FAM149A FAM149B1 FAM215A FBXO5 FBXW4P1 FCAR FDFT1 FERMT2 FGA FGF18 FGFR2 FGFR3 FH FLAD1 FLJ11292 FOLH1 FOXO3 FRAT1 FRAT2
FUBP1 FUT2 FXYD3 FXYD7 GABPB1 GABRA5 GABRG2 GABRR2 GAS7 GATA3 GDF2 GFI1B GK GMIP GML GMNN GMPR2 GNAS GNB3 GORASP2 GP2 GPATCH1 GPATCH3 GPATCH8 GPLD1
GPM6A GPR25 GPRASP3 GPX7 GRK3 GRN GSTA1 GTF2A1 GUCA2B GUCY1A2 GYG2 GZMH H2AC4 H2AC6 H2AC8 H2AZ2 H2BC5 H2BC9 HAMP HBB HCN2 HIF1A HLA-DMA HNRNPC HOXB8
HOXC4 HROB HS6ST1 IFNA14 IFRD1 IGFBP6 IKBKE IL1B IMPG1 ITGB5 JMJD6 KCNN2 KIFBP KNG1 KNOP1 LAGE3 LDB3 LINC00574 LINC01558 LINC01565 LRRC41 LSR MBTPS1 MTA1 MTNR1B
MYDGF MYL9 NALF2 NDUFS3 NENF NMT1 NNT NPAS2 NPRL2 NPRL3 NRXN2 NT5DC2 NTRK2 NUMA1 ODAD2 OPLAH OXCT1 PAFAH1B3 PCM1 PEBP1 PIGB PIK3R3 PIP4K2B PLXNC1 POLG2
POP4 POU4F2 POU4F3 PPID PPP1R13B PPP1R7 PRUNE1 PSD4 PSME2 PTPN1 PTPRC PUF60 QTMAN RAC2 RPL23AP7 RPL39L RPN1 RTL10 RUVBL1 SACK1E SATB1 SHC1 SLC2A9 STAT5B SUGCT
TBC1D9 TDRD3 TEDC2 TFDP1 TGFBR2 TIMM17B TMCO1 TOP2A TRAM2 WASF3 ZC2HC1C ZKSCAN4

Gene set: CPC006 A375 24H-tyrphostin ag 1478-56.78
